Methylparaben H1299 Lung Carcinoma GSE135861 1
Homo sapiens, Enrichr library RNAseq Automatic GEO Signatures Human

Study: GSE135861
Set type: genes differentially expressed between conditions of a GEO RNA-seq study

Up-regulated or higher (249):
DRC9, HNRNPR, PPP2R1B, CENPF, ITGBL1, GTF3C6, IGF2BP3, PLAU, NAV3, BUB1B, GBP1, ADAT2, STIL, ANLN, STEAP1, KIF14, GMNN, MT-CO3, TMEM200A, GDA, ARL6IP5, CDK2AP1, ITGA10, TM4SF1, TMEM117,
FAM9C, MGAT2, NDST3, ITGB1BP1, GEN1, BORA, LIN9, SRSF10, RMI2, DEPDC1, GNG11, DNAJA1, AURKA, HNRNPM, ADNP, SYTL2, BNC2, UBASH3B, RRM2, BIRC3, KIF20A, WDR76, RFX5, DHFR, SFPQ,
KLRC3, SPARC, RYR3, ZNF37BP, FGF1, ZNF300, OIP5, ERI2, PLAC8, UBTF, ZBED5, SERPINB8, DLGAP5, SGO2, NCAPG, SPC25, MT-ATP8, HMMR, SORL1, RCAN1, TMEM156, IFT81, EMB, CENPI, CKAP2L,
MSRB3, NUSAP1, PLK4, SLC8A1, PRSS23, CENPK, CCN1, ESCO2, RBL1, KIF4A, FBXO43, DENND1B, NRP1, SGMS2, DCBLD2, AJUBA, RACGAP1, TMEM237, CAV1, ANP32E, DACT1, XRCC2, MT-CYB, CDCA7, PPIL1,
LRP8, TCF4, BRCA1, MT-ATP6, HMGA2, MYCBP, LMNB1, SEMA3A, SYNJ2, ENC1, CDK1, KIF15, FANCL, AMIGO2, DTL, MEF2C, CCDC88A, TOP2A, SOX9, ZNF268, FGF5, KANK2, PHLDA1, TM4SF18, ZNF302,
CYP27C1, STAG1, CIP2A, PDE4D, TLR3, SMURF2, CCND1, SEPTIN2, NIPAL2, MARCKS, ETV1, JPT2, MCM4, ZMPSTE24, SLC35B4, POLA1, BIRC5, HNRNPA2B1, HENMT1, LMNA, PSPH, LTBP2, NTN4, COXFA4L3, MCM10,
ZNF655, HMGB1, EGR1, MYBL1, NT5E, NUDT3, F2R, OXCT1, MAT2A, ITGA4, DDAH1, FANCD2, MFSD1, RAD51AP1, CCDC18, NIPSNAP3A, MGME1, POP1, VDR, KNL1, MARCHF4, KAT2B, ALPK2, CRYBG1, TUBB6,
UHRF1, ZBTB38, TMEM14B, SERTAD4, CYP1B1, CALM2, ZNF781, WWTR1, CDC7, NFE2L3, SKA3, ERCC6L, HECW2, SAMD9, CCNB2, KRT80, TEX15, CDC42EP3, NDC80, PPP4R1, RP11-488L18.4, PIK3R3, SMAD3, MBP, MTBP,
PRRX1, FAABTP, HOXC6, H2AJ, PRMT6, MEIS2, H2AC11, FAR2, TMPO, SRSF3, ARHGAP11A, CALD1, VIPR1, CCNB1, CCN2, SHOC1, POGLUT3, FKBP1A, CFLAR, SPDL1, DUXAP9, HOXC8, OSBPL3, SHCBP1, KLRC4-KLRK1,
NUP88, ANXA1, SAMD9L, FAM111B, RBM8A, KIF11, ASB9, PIK3R1, POLE2, TYMS, MT-ND2, CCNE2, KLHL23, KIF23, KIAA0586, RUNX1, TPX2, HJURP, CDK6, SLC46A3, RAET1E, TGFB2, KIAA1549L, ZWINT

Down-regulated or lower (250):
AC084219.2, ACAD11, ACBD3, ACVR1, ADIPOR1, ADPRM, AGPAT5, ALPK1, ANKZF1, ANO10, ARFGAP3, ARG2, ARHGAP32, ARRDC3, ASNS, ATF3, ATF4, ATG4B, ATP6V0B, ATP6V1E1, BEX4, BHLHE40, BLOC1S5-TXNDC5, BTN3A1, C21orf140,
CALU, CAPRIN2, CCDC174, CCNI, CD109, CDK5RAP3, CEP89, CHST3, CLCN6, COG6, COPA, COPG1, CREBRF, CRTAP, CSNK2A2, CTSL, DCT, DCUN1D3, DDIT3, DDIT4, DGKE, DMGDH, DNAJA3, DNAJB9, DNAJC1,
DNAJC3, DOCK3, EDEM1, EEF2, EIF1, ERN1, EYA4, FBXW7, FDFT1, FEM1C, FMN1, FNBP4, FOXJ3, FTH1, GAB2, GAN, GARRE1, GARS1, GATAD2B, GDF15, GFPT1, GLG1, GM2A, GNL2, GOLGA2,
GOSR2, GSDMB, GUSBP1, H2BC5, HEATR6, HERC1, HERC5, HERPUD1, HLA-E, HSD17B7, HSD17B7P2, HSPA13, HSPA1A, HSPA1B, HSPA5, ICA1, IGIP, INSIG1, KAT7, KDM7A, KIAA1958, KICS2, KIF27, LARP6, LEMD2,
LEPR, LIN7C, LINC02693, LOC102724594, LPAR3, LPCAT1, LUC7L, LURAP1L, MAGED2, MANBA, MANF, MAP2, MARF1, MERTK, MSMO1, MTMR4, MTRNR2L1, MTRNR2L10, MTRNR2L6, MTRNR2L8, NAMPT, NBAS, NDRG1, NFIL3, NPC1,
NR1D2, NR4A2, NUDT16, OSBP, OSGIN2, OTUD3, PAN2, PARP6, PATL1, PCLO, PDIA4, PDP2, PDXDC1, PER3, PHF3, POLR3D, PPP1R15B, PRTG, PTENP1, RAB39B, RAB3C, RABGGTB, RAD52, RAMACL, RBBP5,
RBM5, RBM6, RFX3, RGPD6, RLIM, RNF150, RNF187, RNF41, RP11-274B21.1, RP11-298I3.5, RP11-419C5.2, RP11-49K24.6, RP11-536L3.4, RRAGD, SAFB2, SAXO4, SCAF4, SCPEP1, SEC13, SEC23B, SEC24A, SEC24B, SEC24D, SEL1L, SELENOS,
SETD5, SF3B2, SIPA1L2, SLC20A1, SLC2A3, SLC31A1, SLC33A1, SLC3A2, SLC6A6, SLC7A2, SLFN5, SMCR8, SND1, SNX2, SOCS7, SPIRE1, SQSTM1, SRPRA, SRRM1, SRSF4, SRXN1, STAT2, STK32A, STON1, STON1-GTF2A1L,
STT3A, STX16, STX8, TAF1D, TBC1D15, TBX2, TCAF1, TGIF1, TMED4, TMED7-TICAM2, TMEM214, TMEM268, TMEM38B, TMEM39A, TMEM41B, TNFRSF10B, TNRC6B, TRIB3, TRIM56, TSC1, TSLP, TTC17, TTC39B, TUT7, TVP23C-CDRT4,
UFD1, UNC79, VEGFA, WDR19, WIPI1, XPC, YOD1, YPEL2, ZBTB21, ZBTB34, ZBTB43, ZBTB5, ZC3H6, ZFAND3, ZNF16, ZNF274, ZNF333, ZNF397, ZNF451, ZNF483, ZNF496, ZNF555, ZRANB1, ZSWIM6, ZUP1
